Organism: Homo sapiens
Source: Enrichr library LINCS L1000 Chem Pert Consensus Sigs
Set type: genes differentially expressed after treatment with a drug or compound
Resource: https://maayanlab.cloud/sigcom-lincs/#/Download

Up-regulated or higher (244):
ABCA1, ABCC3, ACTA2, ADGRF5, ADGRG6, ADRB2, AHNAK, AKT3, ALDH1A3, AMIGO2, AMOTL2, ANXA1, ANXA4, APEX1, APOD, ARG1, ARHGAP29, ARHGDIB, ARL6IP1, ASAP2, ATG14, ATP5MC2, ATP9A, BGN, BNIP3L,
BRD8, BTF3, C2CD5, CALCOCO1, CAMK2N1, CAMLG, CCDC28A, CCN1, CCN2, CCNG2, CD55, CDIPT, CDK19, CDK5RAP3, CDK7, CDKN1B, CEP68, CIRBP, COL4A1, COQ8A, CREBL2, CRIP1, CSGALNACT1, CSNK1E, CST1,
CTDSP1, CTSF, DAAM1, DALRD3, DDAH2, DEPP1, DKK1, DKK3, DLC1, DPYSL2, DUSP4, DUSP6, EAPP, EDN1, EEF2, EFEMP1, EFEMP2, EFNA1, EGFR, EIF2D, EIF2S3, EIF3D, EIF3E, EIF3F, EIF3H,
EIF3L, EIF4A2, EIF4B, ELK3, EMP1, EPS8, ERBB2, F2R, F2RL1, FAXDC2, FOXO4, FRAT1, FSCN1, FSTL1, FXR1, FXYD2, GALC, GCC2, GOLGA8A, GOLGA8H, GRN, GUSB, HAUS4, HBP1, HDAC6,
HMGA1, HMGA2, HMGB2, HSD17B11, ID4, IER3, IGBP1, IGF1R, IGF2BP2, IMPDH2, INHBA, IRS1, IRS2, ITGA3, ITGB4, ITGB5, IVNS1ABP, JUP, KCNN4, KLF2, KLF6, KLF7, KLHDC2, LAMA4, LAMC2,
LBH, LETMD1, LIMS1, LRP10, LTA4H, LTBP2, LXN, MACF1, MAFF, MARCKS, MARCKSL1, MARF1, MET, MGLL, MMP1, MNT, MT1HL1, MT2A, MTA1, MTMR11, MXI1, MYC, MYH9, MYOF, NAP1L1,
NBR1, NEDD9, NONO, NOP53, NPIPA1, NPIPB3, NPM1, NSA2, NT5E, OXTR, PABPC3, PABPC4, PAN2, PCMTD2, PDGFD, PGLS, PHLDA1, PHLPP1, PIGP, PILRB, PLAT, PLSCR3, PLSCR4, PNMA2, PNRC1,
POLD4, PPP1R13L, PRKCSH, PROM1, PRSS23, PSIP1, PTCH1, PTPN12, RAB40B, RALGDS, RBMX, RGS10, RPL14, RPL36, RPS25, RPS4Y1, RPS9, SERPINE1, SLC24A1, SLC25A6, SMAD3, SMARCC1, SMURF2, SMYD2, SORBS3,
SORL1, SOX4, SOX9, SPARC, SPATA20, SPINK2, SPOCK1, SPRY2, SPSB3, SYF2, SYT17, TARBP1, TCTA, TFPI, TFPI2, TGFB1I1, TGIF1, THBS1, THBS3, TIMP3, TM4SF1, TMCO6, TMSB15A, TNFSF10, TOMM20,
TPM1, TPM2, TRIB1, TRIB2, TRIOBP, TSPAN4, TUBA1A, VPS51, VWF, WDR13, WDR45, WDTC1, WEE1, WWTR1, YPEL1, ZNF185, ZNF217, ZNF277, ZNF83

Down-regulated or lower (238):
AACS, ABCB6, ABCG2, ACACA, ACAT2, ACSL1, ACSL3, ADI1, AGT, AK4, AKR1B10, AKR1C1, AKR1C2, AKR1C3, ALDOC, AMMECR1, APOB, ARF4, ARFIP2, ARG2, ARMCX3, ASNS, ASS1, ATF3, ATG101,
ATG4A, ATP5MC3, ATP6V0B, BAG2, BCHE, BLVRB, BNIP3, CALML4, CBR1, CBS, CCDC86, CCL20, CDKN1A, CEBPG, CENPX, CFB, CHAC1, CHORDC1, CIAPIN1, CLGN, COL4A5, CSTA, CTH, CTSZ, CXCL13,
CXCL9, CYB5A, CYCS, CYP1B1, CYP51A1, DBI, DCXR, DDIT3, DDIT4, DEF8, DENND1A, DHCR24, DHCR7, DNAJB9, EBP, EIF4EBP1, ELOVL5, ELOVL6, EPHX1, FABP1, FADS1, FADS2, FAM162A, FASN, FASTKD3,
FDFT1, FDPS, FKBP14, FLRT3, FOLR1, FTH1, G6PD, GBP1, GCLM, GFPT1, GLRX2, GOT1, GPC1, GSTM3, HERPUD1, HGD, HIGD1A, HILPDA, HMGCR, HMGCS1, HMOX1, HSD17B7, HSPA14, HSPA4L, HSPA5,
HSPB8, HSPH1, HYOU1, IDH1, IDH3A, IDI1, IDO1, IFI30, IFRD1, IL13RA2, IL1RN, INHBE, INSIG1, ITGAE, ITPR1, JCHAIN, JMJD6, KDELR2, KRT10, KRT13, LCP1, LMO4, LRRC59, LSM1, LSS,
LTF, MANF, ME1, MFAP4, MLLT11, MMP12, MOCOS, MRPS12, MSMO1, MTHFD2, NAT1, NDUFA6, NDUFS6, NEU1, NFIL3, NME1, NQO1, NRCAM, NSDHL, NSF, NUP58, NUPR1, ODC1, P4HA2, PAK1IP1,
PCDH17, PCDH9, PCK2, PEA15, PELO, PEX3, PFN2, PGAM1, PGC, PGD, PHGDH, PIK3R3, PIR, PITX1, PLOD2, PNP, POU2AF1, PPIC, PPP1R3C, PRDX2, PREB, PREPL, PSAT1, PSMA4, PSMD12,
PSMD14, PSPH, PTGDS, PYCR1, QPRT, RAB20, RAB5IF, RCAN2, RCHY1, RDH11, RIT1, RNF6, ROBO1, S100A2, SAR1B, SC5D, SCARB1, SCD, SDF2L1, SEC24D, SELENOT, SERP1, SESN1, SHMT2, SIAH2,
SKP2, SLC19A2, SLC25A46, SLC2A6, SLC31A1, SLC33A1, SLC35B1, SLC3A2, SLC7A11, SLC7A5, SNRPA1, SORD, SQLE, SRPRB, SSR1, ST7, STC2, STXBP6, SUCLA2, TAP1, TDO2, TFRC, TIGAR, TIMM17A, TMEM45A,
TNNC1, TPD52L1, TRIB3, TRIM16, TSC22D3, TUBG1, UCHL3, UGDH, UQCRFS1, VLDLR, XBP1, XPOT, ZNF274

Set: KU-0063794
